Gene list: Coregulator Anac Dna-Pkcs Osteoblastogenesis GSE141686 1
Species: Mus musculus
Database: Enrichr library RNAseq Automatic GEO Signatures Mouse
Study: GSE141686
Set type: genes differentially expressed between conditions of a GEO RNA-seq study

Up-regulated or higher (250):
Abca5, Ablim1, Ackr4, Acta2, Adamts6, Adarb1, Aebp1, Agt, Ahnak2, Akap12, Aldh6a1, Anpep, Anxa6, Anxa8, Aplp2, App, Appl2, Aspn, Atp2b4, B2m, Bgn, Bicc1, Bmp4, Boc, C1s1,
Calcoco1, Ccni, Ccpg1, Cds2, Cemip2, Chp1, Clk1, Clta, Cnksr3, Col12a1, Col4a1, Col4a2, Col5a2, Col8a2, Cox7a2l, Crebl2, Crebrf, Csrp2, Cst3, Ctsb, Ctsl, Dab2, Ddx17, Dhx58, Dkk3,
Dlx1, Dynlrb1, Ebf1, Eef1a1, Eef1b2, Eef2, Ehbp1, Eif3e, Eif3f, Eif3h, Eif4b, Entpd3, Fam234a, Fam43a, Fat4, Fbxl20, Fbxo32, Fcgrt, Fhl2, Flt1, Fmn1, Fmod, Fndc3a, Fst, Fth1,
Fzd5, Gabarap, Gas6, Gm10275, Gm15500, Gm4332, Gm9794, Gnao1, Gpr176, Grn, Gstm1, H13, H1f2, H2bc4, Hacd2, Hacd4, Hbp1, Hspa1b, Igf1, Igfbp7, Inpp5k, Ip6k1, Irs2, Itga1, Itga11,
Itgb5, Itm2b, Itm2c, Kdm5b, Kdm7a, Klf2, Klf7, Klhl24, Lama4, Lamb2, Lamp2, Lbh, Lgals3, Limch1, Lmbr1l, Lpp, Lrp6, Ltbp2, Ltbp3, Lynx1, Map1lc3b, Mfap5, Mid2, Mill2, Mmp13,
Mmp2, Psap, Mtss1, Mturn, Mustn1, Mxd4, Mxra8, Myl9, Mylip, Mylk, Myo6, Ndrg1, Ndufs2, Nfat5, Nop53, Npc2, Npr3, Nrbp2, Nsa2, Nuak1, Nub1, Ogn, Oxr1, P3h2, P4ha3,
Pappa2, Pbxip1, Pcmtd2, Pdgfra, Pdk4, Pdlim2, Pfdn5, Phf1, Pink1, Pla2r1, Pld3, Plxdc2, Pnrc1, Ppp1r3b, Prelp, Prr13, Rack1, Rasa4, Rbm5, Reck, Retreg1, Rgs10, Rnase4, Rora, Rpl10-ps3,
Rpl10a-ps1, Rpl13a, Rpl15-ps3, Rpl17, Rpl18a, Rpl23, Rpl23a, Rpl26, Rpl28, Rpl3, Rpl30, Rpl32, Rpl37a, Rpl4, Rpl6, Rpl7, Rpl9, Rplp0, Rps10, Rps11, Rps12-ps3, Rps14, Rps19, Rps20, Rps23-ps1,
Rps24, Rps27, Rps3a1, Rps4x, Rps5, Rps6, Rras, Sdf2, Selenop, Serinc3, Sfrp2, Sfxn3, Spp1, Sh3d19, Shc1, Slc23a2, Slc39a13, Slc44a1, Slc44a2, Slc5a3, Smad3, Smurf2, Sned1, Xdh, Sp140,
Sptan1, Svep1, Svil, Tagln, Tcp11l2, Tctn1, Thbs1, Thbs2, Tiam2, Timp2, Tmem50a, Tmem59, Tnip1, Tpt1, Tpt1-ps3, Trp53inp2, Tsc22d3, Txndc16, Ube2b, Ube2h, Use1, Vim, Vwa5a, Ypel3, Zfas1

Down-regulated or lower (250):
4930579G24Rik, Alyref, Ankle1, Anln, Anp32b, Anp32e, Arhgap11a, Arhgap19, Arhgef39, Asf1b, Aspm, Atad2, Aurka, Aurkb, Bard1, Birc5, Brca1, Brip1, Bub1, Bub1b, Cbx5, Ccna2, Ccnb1, Ccnd1, Ccnf,
Cdc20, Cdc25b, Cdc25c, Cdc45, Cdc6, Cdca2, Cdca3, Cdca5, Cdca8, Cdk1, Cdk2, Cdkn2c, Cenpa, Cenpe, Cenpf, Cenpi, Cenpm, Cenpn, Cep192, Cep55, Chaf1a, Chaf1b, Chtf18, Cip2a, Ckap2,
Ckap2l, Ckap4, Cks2, Clspn, Col6a3, Cse1l, Dbf4, Dck, Ddx21, Depdc1a, Cit, Dhfr, Diaph3, Dkc1, Dlgap5, Dnajc9, Dnmt1, Dtl, Dtymk, Dut, E2f7, E2f8, Ect2, Ercc6l, Esco2,
Espl1, Exo1, Exosc8, Ezh2, Fabp5, Fam111a, Fanca, Fancb, Fancd2, Fanci, Fbxo5, Fen1, Fignl1, Fkbp4, Foxm1, Gas2l3, Gm10053, Gtse1, H2az1, Haus6, Hells, Hirip3, Hjurp, Hmgb2, Hmgn2,
Hmmr, Hnrnpab, Hsp90b1, Hspd1, Incenp, Iqgap3, Jpt2, Kif11, Kif14, Kif15, Kif18b, Kif20a, Kif20b, Kif22, Kif23, Kif2c, Kif4, Kifc1, Kifc5b, Knl1, Kntc1, Kpna2, Kpnb1, Lbr, Lig1,
Lmnb1, Lmnb2, Lsm2, Mad2l1, Mastl, Mcm10, Mcm2, Mcm3, Mcm4, Mcm5, Mcm6, Mcm7, Mdc1, Melk, Mis12, Mis18bp1, Mki67, Mms22l, Mthfd1, Mthfd1l, Mxd3, Nasp, Ncapd2, Ncapg, Ncapg2,
Ncaph, Ndc1, Ndc80, Nek2, Nop56, Nop58, Nsd2, Nsl1, Nucks1, Nuf2, Nup107, Nup205, Nup85, Nusap1, Pa2g4, Pask, Pbk, Pclaf, Pcna, Phgdh, Pimreg, Pkmyt1, Plk1, Plk4, Pmf1,
Pola1, Pola2, Pold1, Pole, Polh, Polq, Rpa2, Prc1, Prr11, Psmd1, Ptbp1, Racgap1, Rad18, Rad21, Rad51ap1, Ran, Ranbp1, Rangap1, Rbl1, Rcc2, Rfc5, Rpa1, Rrm2, Sack1d, Sae1,
Sass6, Selenoh, Set, Sgo1, Sgo2a, Shcbp1, Shmt2, Slc25a5, Slfn9, Smc2, Spag5, Spc24, Spc25, Spdl1, Ssrp1, Stmn1, Syncrip, Tacc3, Tcf19, Tedc1, Tfdp1, Tfrc, Ticrr, Timeless, Tk1,
Tmem109, Tmem97, Tmpo, Top2a, Topbp1, Tpx2, Trip13, Troap, Ttk, Tuba1b, Tuba1c, Tubb4b, Tubb5, Tubb6, Tyms, Ube2c, Uhrf1, Usp1, Vars1, Wdhd1, Wdr90, Wee1, Rad51, Zfp367, Zwilch
